Gene set: CRCGN014_HEPG2_3H:A07
Species: Homo sapiens
Database: Harmonizome dataset Carcinogenome Chemical Perturbation Carcinogenicity Signatures
Description: 2,4,5-trichlorophenoxyacetic acid 40.0 um perturbation at 3 h in HEPG2 (Carcinogenome)
Set type: small molecule perturbation
Association: gene-small molecule perturbation associations by differential expression of gene following small molecule perturbation
Measurement: gene expression by L1000 assay

Increased expression (37):
- CLPX (caseinolytic mitochondrial matrix peptidase chaperone subunit X)
- P4HTM (prolyl 4-hydroxylase, transmembrane)
- BACE2 (beta-secretase 2)
- CXCL2 (C-X-C motif chemokine ligand 2)
- IKZF1 (IKAROS family zinc finger 1)
- SNAP25 (synaptosome associated protein 25)
- E2F2 (E2F transcription factor 2)
- PHKG2 (phosphorylase kinase catalytic subunit gamma 2)
- KIF20A (kinesin family member 20A)
- NUDT9 (nudix hydrolase 9)
- MAP7 (microtubule associated protein 7)
- LPAR2 (lysophosphatidic acid receptor 2)
- GPATCH8 (G-patch domain containing 8)
- GATA3 (GATA binding protein 3)
- CCP110 (centriolar coiled-coil protein 110)
- SMARCD2 (SWI/SNF related BAF chromatin remodeling complex subunit D2)
- TIAM1 (TIAM Rac1 associated GEF 1)
- GPER1 (G protein-coupled estrogen receptor 1)
- TIMM22 (translocase of inner mitochondrial membrane 22)
- TBP (TATA-box binding protein)
- LCN2 (lipocalin 2)
- UBR7 (ubiquitin protein ligase E3 component n-recognin 7)
- NPY5R (neuropeptide Y receptor Y5)
- ILK (integrin linked kinase)
- SAA2 (serum amyloid A2)
- FHL2 (four and a half LIM domains 2)
- F13A1 (coagulation factor XIII A chain)
- MAN2A1 (mannosidase alpha class 2A member 1)
- ZMPSTE24 (zinc metallopeptidase STE24)
- UNG (uracil DNA glycosylase)
- ATP4A (ATPase H+/K+ transporting subunit alpha)
- DIPK1A (divergent protein kinase domain 1A)
- P4HA2 (prolyl 4-hydroxylase subunit alpha 2)
- LIPF (lipase F, gastric type)
- ITGAL (integrin subunit alpha L)
- MPIG6B (megakaryocyte and platelet inhibitory receptor G6b)
- PPIC (peptidylprolyl isomerase C)

Decreased expression (30):
PCNA, TARBP1, NUP93, TUBB6, ZNF586, CCNB2, LDHD, ZMIZ1, TRIB3, FGFR4, NGRN, RHEB, EDN1, EIF5, OXA1L, HERPUD1, GSR, SLC2A6, CCNB1, REPIN1, TXNDC9, GRWD1, TBC1D31, PSMA6, COG7,
MAP4K4, SUPV3L1, CD52, RASAL2, TCEAL4
